Organism: Homo sapiens
Source: Enrichr library LINCS L1000 Chem Pert
Set type: genes differentially expressed after treatment with a drug or compound
Resource: https://clue.io/

Up-regulated or higher (118):
- GNL3L (G protein nucleolar 3 like)
- NOC2L (NOC2 like nucleolar associated transcriptional repressor)
- CDC42EP1 (CDC42 effector protein 1)
- ABI2 (abl interactor 2)
- PPP1CC (protein phosphatase 1 catalytic subunit gamma)
- SYNGR3 (synaptogyrin 3)
- DDB2 (damage specific DNA binding protein 2)
- ESR1 (estrogen receptor 1)
- DDX18 (DEAD-box helicase 18)
- MBNL2 (muscleblind like splicing regulator 2)
- CD7 (CD7 molecule)
- LOXL1 (lysyl oxidase like 1)
- HNRNPAB (heterogeneous nuclear ribonucleoprotein A/B)
- AMZ2 (archaelysin family metallopeptidase 2)
- DIAPH1 (diaphanous related formin 1)
- PIGB (phosphatidylinositol glycan anchor biosynthesis class B)
- CASKIN2 (CASK interacting protein 2)
- APOE (apolipoprotein E)
- HSP90B1 (heat shock protein 90 beta family member 1)
- DNAI2 (dynein axonemal intermediate chain 2)
- RPAP1 (RNA polymerase II associated protein 1)
- TMEM258 (transmembrane protein 258)
- WWOX (WW domain containing oxidoreductase)
- ERG (ETS transcription factor ERG)
- CYP2E1 (cytochrome P450 family 2 subfamily E member 1)
- HSPA1L (heat shock protein family A (Hsp70) member 1 like)
- CFH (complement factor H)
- TCERG1 (transcription elongation regulator 1)
- BMP8A (bone morphogenetic protein 8a)
- EMILIN1 (elastin microfibril interfacer 1)
- KIF18B (kinesin family member 18B)
- CD40 (CD40 molecule)
- DICER1 (dicer 1, ribonuclease III)
- BNC2 (basonuclin zinc finger protein 2)
- DTL (denticleless E3 ubiquitin protein ligase adapter)
- ARL4A (ARF like GTPase 4A)
- FBXO24 (F-box protein 24)
- CLN3 (CLN3 lysosomal/endosomal transmembrane protein, battenin)
- PKP3 (plakophilin 3)
- HSPH1 (heat shock protein family H (Hsp110) member 1)
- KCND3 (potassium voltage-gated channel subfamily D member 3)
- TFDP2 (transcription factor Dp-2)
- DCAF11 (DDB1 and CUL4 associated factor 11)
- CEP76 (centrosomal protein 76)
- ASMTL (acetylserotonin O-methyltransferase like)
- AMT (aminomethyltransferase)
- CREB1 (cAMP responsive element binding protein 1)
- LYRM1 (LYR motif containing 1)
- FN1 (fibronectin 1)
- RNF34 (ring finger protein 34)
- BCLAF1 (BCL2 associated transcription factor 1)
- AKAP8L (A-kinase anchoring protein 8 like)
- ANXA2P2 (annexin A2 pseudogene 2)
- CFLAR (CASP8 and FADD like apoptosis regulator)
- ANXA2P1 (annexin A2 pseudogene 1)
- TLCD3A (TLC domain containing 3A)
- CNPPD1 (cyclin Pas1/PHO80 domain containing 1)
- CDHR1 (cadherin related family member 1)
- ARHGAP12 (Rho GTPase activating protein 12)
- LOC100170939
- UBE2C (ubiquitin conjugating enzyme E2 C)
- ABCA1 (ATP binding cassette subfamily A member 1)
- CPD (carboxypeptidase D)
- CCL25 (C-C motif chemokine ligand 25)
- ZC3H7B (zinc finger CCCH-type containing 7B)
- ERLIN1 (ER lipid raft associated 1)
- NSMAF (neutral sphingomyelinase activation associated factor)
- FOXC2 (forkhead box C2)
- ENC1 (ectodermal-neural cortex 1)
- KERA (keratocan)
- AASS (aminoadipate-semialdehyde synthase)
- STXBP1 (syntaxin binding protein 1)
- EP300 (EP300 lysine acetyltransferase)
- ADA (adenosine deaminase)
- ANKRD12 (ankyrin repeat domain 12)
- ADCK2 (aarF domain containing kinase 2)
- GFI1 (growth factor independent 1 transcriptional repressor)
- SPACA9 (sperm acrosome associated 9)
- ALDOB (aldolase, fructose-bisphosphate B)
- IFNGR1 (interferon gamma receptor 1)
- ADAP2 (ArfGAP with dual PH domains 2)
- LOC389906
- ATAD2 (ATPase family AAA domain containing 2)
- COPS3 (COP9 signalosome subunit 3)
- ELAVL2 (ELAV like RNA binding protein 2)
- CHRNA4 (cholinergic receptor nicotinic alpha 4 subunit)
- PTK2B (protein tyrosine kinase 2 beta)
- ITGA4 (integrin subunit alpha 4)
- RETREG2 (reticulophagy regulator family member 2)
- INVS (inversin)
- ZNF586 (zinc finger protein 586)
- MOCS2 (molybdenum cofactor synthesis 2)
- ATP2A2 (ATPase sarcoplasmic/endoplasmic reticulum Ca2+ transporting 2)
- CBX3 (chromobox 3)
- DCLK1 (doublecortin like kinase 1)
- C11ORF48
- ADCY2 (adenylate cyclase 2)
- PLCE1 (phospholipase C epsilon 1)
- METTL4 (methyltransferase 4, N6-adenosine)
- CD81 (CD81 molecule)
- NOP14-AS1 (NOP14 antisense RNA 1)
- NR1H2 (nuclear receptor subfamily 1 group H member 2)
- DNAJC9 (DnaJ heat shock protein family (Hsp40) member C9)
- CALM3 (calmodulin 3)
- UBQLN2 (ubiquilin 2)
- TJAP1 (tight junction associated protein 1)
- SH3BP5 (SH3 domain binding protein 5)
- DOK5 (docking protein 5)
- IGHM (immunoglobulin heavy constant mu)
- GNRHR (gonadotropin releasing hormone receptor)
- PSG3 (pregnancy specific beta-1-glycoprotein 3)
- ERGIC3 (ERGIC and golgi 3)
- AKR1B1 (aldo-keto reductase family 1 member B)
- PDLIM4 (PDZ and LIM domain 4)
- HNF4G (hepatocyte nuclear factor 4 gamma)
- HEBP1 (heme binding protein 1)
- ABAT (4-aminobutyrate aminotransferase)
- PRPF18 (pre-mRNA processing factor 18)

Down-regulated or lower (42):
- APRT (adenine phosphoribosyltransferase)
- BABAM2 (BRISC and BRCA1 A complex member 2)
- CALM1 (calmodulin 1)
- CCDC33 (coiled-coil domain containing 33)
- CCDC40 (coiled-coil domain 40 molecular ruler complex subunit)
- CCNC (cyclin C)
- CEP57 (centrosomal protein 57)
- CHAT (choline O-acetyltransferase)
- CHRNG (cholinergic receptor nicotinic gamma subunit)
- CLINT1 (clathrin interactor 1)
- CLPP (caseinolytic mitochondrial matrix peptidase proteolytic subunit)
- CMPK1 (cytidine/uridine monophosphate kinase 1)
- COBLL1 (cordon-bleu WH2 repeat protein like 1)
- COPB2 (coat protein complex I subunit beta 2)
- CPNE3 (copine 3)
- CRYZ (crystallin zeta)
- CXCR5 (C-X-C motif chemokine receptor 5)
- DLGAP1 (DLG associated protein 1)
- DPP6 (dipeptidyl peptidase like 6)
- DSN1 (DSN1 component of MIS12 kinetochore complex)
- EED (embryonic ectoderm development)
- EGFR (epidermal growth factor receptor)
- EHD1 (EH domain containing 1)
- ETF1 (eukaryotic translation termination factor 1)
- GABRE (gamma-aminobutyric acid type A receptor subunit epsilon)
- GM2A (ganglioside GM2 activator)
- GPAA1 (glycosylphosphatidylinositol anchor attachment 1)
- GRIA3 (glutamate ionotropic receptor AMPA type subunit 3)
- H4C4 (H4 clustered histone 4)
- HOOK1 (hook microtubule tethering protein 1)
- IARS2 (isoleucyl-tRNA synthetase 2, mitochondrial)
- ITGA2B (integrin subunit alpha 2b)
- LPGAT1 (lysophosphatidylglycerol acyltransferase 1)
- MNAT1 (MNAT1 component of CDK activating kinase)
- NALF2 (NALCN channel auxiliary factor 2)
- NHLRC2 (NHL repeat containing 2)
- PUM2 (pumilio RNA binding family member 2)
- QTMAN (queuosine-tRNA mannosyltransferase)
- RAB31 (RAB31, member RAS oncogene family)
- SPAG7 (sperm associated antigen 7)
- YRDC (yrdC N6-threonylcarbamoyltransferase domain containing)
- ZNF451 (zinc finger protein 451)

Set: CPC006 MCF7 6H-7b-cis-10.0
